Perturbed factor: PAX3 (DataSet_01_27)
Organism: Homo sapiens
Source: KnockTF
Method: differential expression after knockdown or knockout of a transcription factor or cofactor; direction is not given

Most changed genes, in the source's order (500):
ELOVL4, CCL18, ADD1, OLFML2A, UNG, PROS1, PTP4A1, ROBO1, ATP6AP1, TSLIG3B, CNDP1, PNMA8A, CARNMT1, CCNA2, SNRNP27, NOG, TOP2A, RRM1, SRP9, CCL2, DLL1, ERBB3, CISD2, LOC100132891, GHR,
MIGA1, LMNB1, YAP1, KCTD12, DEPDC1, MPZ, TMCC3, PEG10, NEK7, ANLN, RFTN1, SLC26A2, LIN7C, MTMR2, GOLM2, TMEM33, EAF1, TAF11, FERMT2, DLX3, LCOR, RAI14, PCSK1, DNAJC6, VRK1,
SPIN1, GNB4, TNFSF13B, NCDN, SRPRA, CWC27, STARD3NL, PUS7L, CDCA3, LEPROT, LRRC17, MYBL2, OLFML2B, SOAT1, CNN3, ZBTB41, ASB4, GJA1, FAM3A, AS3MT, TGFBR3, FRMD5, LYPLA1, RPA1, SLC25A15,
SSR1, FREM2, MAPK1IP1L, FBXO28, DIRAS3, KPNA3, CALU, PPA1, DACT1, CDC20, LOC730101, AASDHPPT, EML1, NUF2, TIPRL, SLC16A10, MYBL1, SPP2, XYLT1, PEX10, TNFAIP6, STON1, ACOT12, ODF1, COPS5,
KLHL15, PCDH17, CPNE3, CCNH, PLS1, CASP3, SELENOH, UBE2W, COQ10B, RBPMS2, P2RX7, RARRES2, RASSF2, FCRLB, MZT1, HS2ST1, VPS54, EID2, PTPRD, YRDC, UBA6, KCNK12, TBC1D9, TMEM128, FSAF1,
ERMN, RBMS3, TMEM64, SPRED1, MXI1, GDAP1, CLN6, DCP2, LMBR1L, CSK, KDR, EGFR, RDH10, EIF4EBP2, FASTKD4, OXSR1, PBLD, ZFTA, LHX8, DNAJC10, CELP, TKTL1, LOXL1, FCGBP, SLC35F1,
WWTR1, PYCARD, RASSF3, ME2, ALCAM, CBLB, SAMD5, MAMDC2, NUCKS1, SYPL1, ERO1B, RAB11FIP2, PLTP, BROX, IRS1, FBXL13, PSRC1, TRPA1, C14orf132, SLC38A7, HNRNPU, CD46, N4BP2, VMA22, KHDC1,
EMILIN1, FAM186B, ORC1, MFN2, CNOT6, TUBB2B, SERINC3, SERBP1, BTN3A3, ARHGAP11A, MKKS, NCEH1, RPIA, SLC7A11, KCNJ2, RPS6KA2, CLEC4G, OAF, TNFSF9, LRRN4, NLRP4, MEX3B, TULP1, ZNF137P, LINGO2,
SIRT1, ALDH1A3, GFPT2, DCAF7, ETV3, SH3GL1, CFAP97, CKAP2, DDX43, PAX3, FBXL3, PLPP6, PPP2R5C, NDUFA5, CALY, C19orf73, KLHL5, ZNF521, LOC221122, MBD5, TMEM135, ST6GALNAC1, PIK3AP1, ZFP64, CCRL2,
SPG21, PMAIP1, CDR2L, PDE12, GCNT2, NCOA7, COMMD8, MAP7, ZBTB47, PRDM13, VWF, AIM2, DENND5A, GALR2, LOC646903, MAD2L1, MXD1, ANKS1B, PRKX, TLE3, UBA2, CCDC88A, TXNIP, COL2A1, SLC5A11,
KIF23, TLR3, PCYOX1, NTN4, ID1, ANKRA2, HOXA1, MIER1, HSPA12A, RPGR, ELL2, PTP4A2, STYX, NPW, SHQ1, PLPPR3, IARS2, SATB1, CDK18, TOP2B, RHOU, ECT2, C1D, SMARCA5, VLDLR,
PPP2R1B, GAS2L3, RBBP4, FAM78B, JKAMP, OTUD3, VANGL2, VCF1, HMMR, NCOA4, TSN, CCT6B, NFE2, IMPACT, DNAJB9, PPM1E, SCARNA2, ADGRF5, KANK2, DNAJB6, SLC46A3, SPICE1, EPHX2, GPR37, FMO4,
IGF2BP2, PTAR1, KCTD18, RGMB, TGFBR2, ZCCHC24, KPNA5, HJURP, ITGA9, JARID2, SLC11A2, LYSMD3, MAFB, ARB2A, KLF7, RFC3, THAP5, AEBP1, STXBP6, SLC37A3, ZBED6, ISLR2, ADRB2, SLC24A3, PRPF40A,
JMY, ITPKB, TMED5, ADAMTS3, YPEL2, CCNG2, GPR85, NFATC2, ATG5, NDC80, C1R, HLA-DRA, REEP3, SLAIN1, ANP32E, SLC6A9, PLEKHA4, CLEC10A, ZBTB2, ONECUT2, PRL, MCF2L, ACVR1C, NECAP1, BCL7A,
MEGF9, HS6ST2, ARID3A, GALNT1, CYB5B, FKTN, HDAC2, MSI1, CCNB2, NELL1, SLC12A2, CLDN12, KLF1, CPM, SUSD6, ANKRD46, BPNT2, NECTIN3, KLF9, ZBED3, SRRM5, MAPK6, ACBD3, QSER1, MAL,
STK26, FAR2, BCL2A1, ROBO4, STARD13, LOC100130705, TBCEL, CERK, ATF7IP2, ROR1, EBI3, ZBTB10, EIF4E3, PCDH10, RAVER2, SPATS1, TRPM2, ANKFY1, HEATR3, TEX2, WDR47, ACTRT2, DMRTA1, DLGAP5, KIRREL2,
RNF103, ZNF124, ATL3, LHX5, CECR2, NCKAP5, APOBEC3D, USP38, IL7, LNPEP, NIPSNAP3B, TMPO, TMSB4X, ATP8A1, ME1, P2RY2, SCNN1B, PSTPIP1, STK38, PMP22, GMPR, ADRA2A, PLAC1, PCDH7, BRIP1,
OPN3, LIMK1, ZNF432, NAA15, LXN, CEMIP2, ZXDA, FAM163A, SCD5, AHCYL2, FCMR, RRS1, FAM120AOS, PRDX1, C6orf120, MAST1, FAM234B, TGOLN2, TMF1, SMCP, MAP3K3, KLHL2, FOXJ2, CHST13, ADCY9,
LAMB3, BCLAF1, JAKMIP3, LRRC41, B3GNT1, MFAP4, SLC26A4, GADL1, CNP, CIMAP2, FOLR3, SERP1, ADGRG6, RFK, RGS7, SIGLEC9, LMBRD1, PDE6A, USP12, PCNA, TDRD3, SHLD2, IFT74, POLA2, SCN1A,
FGFBP3, DTX3, SPEF1, SLC4A7, CDKN2A-AS1, PTGR2, TEKT2, VRK3, BCL9, HPS3, TNNI2, PLPP3, PRSS27, SH2D4A, LARP4, DIP2C, KRTAP4-5, GNPNAT1, LRRC1, FAIM, LOC284837, SDHC, LMX1A, SNHG10, KCNG3
